# CPC013 SKB 24H-hy-10181-10.0

Organism: Homo sapiens
Source: Enrichr library LINCS L1000 Chem Pert
Set type: genes differentially expressed after treatment with a drug or compound
Resource: https://clue.io/

Up-regulated or higher (82):
- AAGAB (alpha and gamma adaptin binding protein)
- ABCC6 (ATP binding cassette subfamily C member 6)
- ACAT2 (acetyl-CoA acetyltransferase 2)
- ADH5 (alcohol dehydrogenase 5 (class III), chi polypeptide)
- ADRA2A (adrenoceptor alpha 2A)
- AKAP1 (A-kinase anchoring protein 1)
- ARID5B (AT-rich interaction domain 5B)
- ARTN (artemin)
- ASB4 (ankyrin repeat and SOCS box containing 4)
- ASGR1 (asialoglycoprotein receptor 1)
- ATP2A3 (ATPase sarcoplasmic/endoplasmic reticulum Ca2+ transporting 3)
- ATP5PO (ATP synthase peripheral stalk subunit OSCP)
- ATP6V0E1 (ATPase H+ transporting V0 subunit e1)
- ATP6V1C1 (ATPase H+ transporting V1 subunit C1)
- AURKA (aurora kinase A)
- B4GALT7 (beta-1,4-galactosyltransferase 7)
- BAHD1 (bromo adjacent homology domain containing 1)
- CALCB (calcitonin related polypeptide beta)
- CAPRIN2 (caprin family member 2)
- CBLL1 (Cbl proto-oncogene like 1)
- CCDC91 (coiled-coil domain containing 91)
- CCNC (cyclin C)
- CCNF (cyclin F)
- CDH2 (cadherin 2)
- CDV3 (CDV3 homolog)
- CENPN (centromere protein N)
- CHRNE (cholinergic receptor nicotinic epsilon subunit)
- CNOT3 (CCR4-NOT transcription complex subunit 3)
- CNOT8 (CCR4-NOT transcription complex subunit 8)
- COMT (catechol-O-methyltransferase)
- CRKL (CRK like proto-oncogene, adaptor protein)
- CSHL1 (chorionic somatomammotropin hormone like 1)
- CYB5B (cytochrome b5 type B)
- CYLC1 (cylicin 1)
- CYP1A2 (cytochrome P450 family 1 subfamily A member 2)
- DDB2 (damage specific DNA binding protein 2)
- DHRS12 (dehydrogenase/reductase 12)
- ENPP1 (ectonucleotide pyrophosphatase/phosphodiesterase 1)
- EPRS1 (glutamyl-prolyl-tRNA synthetase 1)
- EPS15 (epidermal growth factor receptor pathway substrate 15)
- ERG (ETS transcription factor ERG)
- ERG28 (ergosterol biosynthesis 28 homolog)
- FBXO11 (F-box protein 11)
- GAPDH (glyceraldehyde-3-phosphate dehydrogenase)
- GEMIN4 (gem nuclear organelle associated protein 4)
- GNL3L (G protein nucleolar 3 like)
- GP9 (glycoprotein IX platelet)
- GTF2H2B (general transcription factor IIH subunit 2B (pseudogene))
- GUCY1B1 (guanylate cyclase 1 soluble subunit beta 1)
- GUCY1B2 (guanylate cyclase 1 soluble subunit beta 2 (pseudogene))
- HPCAL4 (hippocalcin like 4)
- HUS1 (HUS1 checkpoint clamp component)
- IFNA2 (interferon alpha 2)
- IL17RC (interleukin 17 receptor C)
- IL6ST (interleukin 6 cytokine family signal transducer)
- INHBE (inhibin subunit beta E)
- INPP5D (inositol polyphosphate-5-phosphatase D)
- INVS (inversin)
- IPPK (inositol-pentakisphosphate 2-kinase)
- ITGB3 (integrin subunit beta 3)
- KCNF1 (potassium voltage-gated channel modifier subfamily F member 1)
- KLHL27 (kelch like family member 27)
- MPC2 (mitochondrial pyruvate carrier 2)
- MVB12B (multivesicular body subunit 12B)
- NR2F6 (nuclear receptor subfamily 2 group F member 6)
- NR4A3 (nuclear receptor subfamily 4 group A member 3)
- PGM1 (phosphoglucomutase 1)
- PLA2G2E (phospholipase A2 group IIE)
- PMM2 (phosphomannomutase 2)
- PMPCA (peptidase, mitochondrial processing subunit alpha)
- PNLIPRP2 (pancreatic lipase related protein 2 (gene/pseudogene))
- PTK2B (protein tyrosine kinase 2 beta)
- PXMP2 (peroxisomal membrane protein 2)
- RARB (retinoic acid receptor beta)
- RNF34 (ring finger protein 34)
- SMC3 (structural maintenance of chromosomes 3)
- SNCA (synuclein alpha)
- ST3GAL6 (ST3 beta-galactoside alpha-2,3-sialyltransferase 6)
- TMCO1 (transmembrane and coiled-coil domains 1)
- TMEM164 (transmembrane protein 164)
- TUBB6 (tubulin beta 6 class V)
- XK (X-linked Kx blood group antigen, Kell and VPS13A binding protein)

Down-regulated or lower (60):
- ACAD8 (acyl-CoA dehydrogenase family member 8)
- AKT1 (AKT serine/threonine kinase 1)
- ALG12 (ALG12 alpha-1,6-mannosyltransferase)
- ANXA11 (annexin A11)
- ATP2B3 (ATPase plasma membrane Ca2+ transporting 3)
- BCLAF1 (BCL2 associated transcription factor 1)
- BRD4 (bromodomain containing 4)
- CA4 (carbonic anhydrase 4)
- CACNB1 (calcium voltage-gated channel auxiliary subunit beta 1)
- CALM1 (calmodulin 1)
- CAPN3 (calpain 3)
- CCND1 (cyclin D1)
- CD52 (CD52 molecule)
- CDC45 (cell division cycle 45)
- CDK10 (cyclin dependent kinase 10)
- CDKN2D (cyclin dependent kinase inhibitor 2D)
- CEP72 (centrosomal protein 72)
- CFTR (CF transmembrane conductance regulator)
- CHD8 (chromodomain helicase DNA binding protein 8)
- CHRNA4 (cholinergic receptor nicotinic alpha 4 subunit)
- CNPY4 (canopy FGF signaling regulator 4)
- CYP2A6 (cytochrome P450 family 2 subfamily A member 6)
- DNAH9 (dynein axonemal heavy chain 9)
- DNAJC12 (DnaJ heat shock protein family (Hsp40) member C12)
- ECEL1 (endothelin converting enzyme like 1)
- ECPAS (Ecm29 proteasome adaptor and scaffold)
- FOSL1 (FOS like 1, AP-1 transcription factor subunit)
- GAPDH (glyceraldehyde-3-phosphate dehydrogenase)
- GSTM1 (glutathione S-transferase mu 1)
- H2BC8 (H2B clustered histone 8)
- HDAC6 (histone deacetylase 6)
- HGD (homogentisate 1,2-dioxygenase)
- HLA-DMA (major histocompatibility complex, class II, DM alpha)
- HTR2C (5-hydroxytryptamine receptor 2C)
- IMPDH1 (inosine monophosphate dehydrogenase 1)
- JPT2 (Jupiter microtubule associated homolog 2)
- KIAA0319L (KIAA0319 like)
- KIF18B (kinesin family member 18B)
- KIFBP (kinesin family binding protein)
- KLHL21 (kelch like family member 21)
- KNG1 (kininogen 1)
- KRT12 (keratin 12)
- LINC01565 (long independently transcribed non-coding RNA 1565)
- NPAS2 (neuronal PAS domain protein 2)
- NR4A2 (nuclear receptor subfamily 4 group A member 2)
- NUP133 (nucleoporin 133)
- PIGB (phosphatidylinositol glycan anchor biosynthesis class B)
- PLK1 (polo like kinase 1)
- POP4 (POP4 ribonuclease P/MRP subunit)
- PREPL (prolyl endopeptidase like)
- RBM6 (RNA binding motif protein 6)
- RFPL2 (ret finger protein like 2)
- SLC29A1 (solute carrier family 29 member 1 (Augustine blood group))
- SLC30A10 (solute carrier family 30 member 10)
- SLC38A7 (solute carrier family 38 member 7)
- SLC5A6 (solute carrier family 5 member 6)
- SPDL1 (spindle apparatus coiled-coil protein 1)
- SPPL2B (signal peptide peptidase like 2B)
- SQLE (squalene epoxidase)
- VCL (vinculin)
